# CRCGN015_HEPG2_48H:P16

Organism: Homo sapiens
Source: Harmonizome dataset Carcinogenome Chemical Perturbation Carcinogenicity Signatures
Set type: small molecule perturbation
Association: gene-small molecule perturbation associations by differential expression of gene following small molecule perturbation
Measurement: gene expression by L1000 assay

amsonic acid 100.55 um perturbation at 48 h in HEPG2 (Carcinogenome)

Increased expression (8):
C2CD2 CXCR4 COQ8A PLSCR3 DCUN1D4 TIRAP LRPAP1 CCDC170

Decreased expression (12):
- RHOB (ras homolog family member B)
- TRIB3 (tribbles pseudokinase 3)
- BIRC2 (baculoviral IAP repeat containing 2)
- PDLIM1 (PDZ and LIM domain 1)
- CHIC2 (cysteine rich hydrophobic domain 2)
- RXYLT1 (ribitol xylosyltransferase 1)
- S100P (S100 calcium binding protein P)
- NGLY1 (N-glycanase 1)
- KIFC3 (kinesin family member C3)
- APOH (apolipoprotein H)
- MPIG6B (megakaryocyte and platelet inhibitory receptor G6b)
- CDC25B (cell division cycle 25B)
